Gene list: MCF7 LINIFANIB 10NM 24H
Species: Homo sapiens
Database: Enrichr library Sciplex Drug Perturbation Signatures 2025
Set type: genes differentially expressed after treatment with a drug or compound
Resource: https://jaspar.elixir.no/

Up-regulated or higher (499):
PDS5B, RPL5, STK26, WWC1, PDSS2, RPSA, TPD52, LARGE1, PDS5A, UBL4A, HELZ, NRDC, SCYL3, RAB11FIP3, XRCC4, TTC3, H2AZ1, NUSAP1, GATA3, RNMT, SELENOT, SETD5, PLXDC2, ATP1B3, TFF1,
PACS1, ADPGK, ZC3H7A, EGFL7, TAF12, NAV1, EPB41L5, POLR3A, ST8SIA6, ZFHX3, PBRM1, FLNB, TRIM33, ARPC1B, SLC16A6, PAFAH1B1, HNRNPD, FUT8, SLC25A24, MYCBP2, SP3, RABEP1, PRPF38B, TMED3, POTEF,
AKAP9, INPP4B, CANT1, NF1, GART, NCLN, DHTKD1, ARB2A, NRG3, DOCK1, LAMP1, CERS2, EPHA7, FAF1, ZKSCAN1, TMBIM6, PRKDC, HM13, ENOX2, NFE2L2, DDHD1, PTMA, USP40, BRD2, YME1L1,
EP400, BMPR1A, CGGBP1, PMEPA1, ORC5, ASH1L, CA12, COX7C, PCCA, PGCKA1, ITM2B, PLPP1, SLC12A2, ECHS1, SASH1, TANC2, NR2F2, SSR2, DNAJC10, MAP4K3, TRIM37, SRP54, MBD5, CCDC85C, RERE,
DHCR7, STC2, ATRX, SLC39A6, PPP6C, AHCTF1, MBTD1, ABL1, ZNF260, ADGRL1, DTNA, MED12L, ATP11B, GDI2, RPS3, MUC16, CXXC5, MBTPS1, TRIP11, TMX4, RHOD, GLCCI1, RYK, B3GALNT2, CMTM8,
GPR137C, PDZRN3, ANKRD46, LTBP1, UQCRC1, RPS6KB1, PARD6B, LRP1B, BAZ2B, CDK13, BTBD7, CTSD, SEC16A, EMSY, MBOAT7, CLPX, LDLRAD4, PPP2R5E, ABL2, MAVS, FBRSL1, NUMB, OPA3, IGFBP4, R3HDM1,
SPATS2L, GREB1L, CKAP4, NECAB1, USP32, DCP1A, HINT1, AP1G1, TUBD1, PCDHB16, UBE4A, PLP2, ALG3, SERINC1, WDR59, MBOAT1, ARID1B, GRHL2, HP1BP3, IP6K1, ZNF148, PRC1, H2BC5, DNAJC5, CAMKMT,
TKT, TMTC2, SETD2, CSDE1, PREX1, UBE2E1, MAP2K5, STK39, SNX5, CBFA2T3, RCC1, NR6A1, GSPT1, CYRIB, ATP5MC2, EXT1, RPN2, ERBB4, ATG7, H2BC8, ZMPSTE24, CLASP1, LAMA4, DNAJC2, PTPRA,
RALGAPA1, PAPOLA, RPS5, USP15, GAN, SH3D19, WDR70, HSPA8, CCND1, DPP7, MDH2, NSD1, EXOC4, ELP4, R3HDM2, CAPRIN1, ARID2, EIF5B, WWC2, DNAJC13, RDH11, ADAMTS19, PRDX1, NINJ1, KANSL1L,
RFX2, CLIP1, GTF2A1, SMAD3, CCSER1, EBPL, TSLIG1, IST1, DENND1A, CTNNA1, MAGT1, FKBP9, REV3L, RAP1B, FBXO33, PCDH9, RABEPK, HDLBP, ATE1, MACROD2, TNPO3, DYM, CUX1, TMEM267, FOXJ3,
PCID2, DDX49, GPC6, BLVRB, YTHDF1, TOGARAM1, SCD, AEBP2, WWOX, MAPK14, RARA, ZFR, MANF, TRPC4AP, UVRAG, SLC19A2, PIGU, GNGT1, MLLT10, DERL1, WDR11, NINL, CLEC16A, BCL7C, AFF1,
SUPT20H, BCR, POGZ, EMC8, DNAJC1, AMZ1, RCC1L, JARID2, TRAPPC8, SLC38A6, DIP2B, NRBP1, KDELR2, CD63, FNIP2, PRKCSH, FTH1, MAP3K13, CDKN1B, COP1, RHOT1, CKS2, TPD52L1, OSBPL10, SLC6A14,
GTF2I, AGFG1, LMAN2, SKA2, ABHD12, FCHSD2, CEP104, ERRFI1, DLG1, MACROD1, AFTPH, IP6K2, UBE3C, THBS1, MAP2K2, CANX, AFG1L, SRGAP2B, GON4L, FAF2, DHCR24, CLTB, STIP1, PSMA3, SPIRE1,
NHP2, P4HB, RIC1, DSPP, LAMP2, RABGAP1, PTPN12, DCAF6, PLCXD3, RPS28, TMEM135, BDP1, TOB2, WWP1, CMC1, PSMD4, CREBBP, ABHD2, FBP1, GATAD2B, ACSS2, RESF1, CAMTA1, ZNF7, CAMK1D,
PHIP, TNRC18, ATP5F1B, ZNF609, TRIO, ANK3, PROC, MRPL33, GALNT6, CALM1, HS6ST3, XPO1, STARD13, SEC14L1, ERC2, COX8A, PTK2, IGFBP5, PHC3, MLLT3, EEF1D, KLHDC10, PPP3CA, S100A10, ILRUN,
SMAP1, RRBP1, ALCAM, SULF2, PTPRK, ITSN1, BABAM2, ZHX3, PSMD6, CD276, ZNF789, KCND3, STK24, NAA35, ATOSA, MAP3K9, PRXL2A, THSD4, NCOA3, KMT2A, RAD23B, GMPS, FASN, HYOU1, ZNRF1,
BSG, SCFD1, CLNS1A, FBXO34, TMPRSS4, BMP7, ADGRA3, RAD51C, EPS15L1, HMGB1, SIKE1, TSPAN13, SRPK2, ADAM15, ZNF217, NHS, SETD1B, GPBP1, MSI2, RET, MAP3K1, CLDN4, TET2, TMCC1, CTNND2,
RPLP1, DBI, RC3H1, TRERF1, SERF2, TNRC6B, NOL11, CLTC, TULP3, EXD3, FLNA, ACACA, ANAPC5, XIAP, ARIH1, IRF2BPL, PALLD, ZMYND8, ITPRID2, GNAS, CNOT1, XBP1, ARL8B, AMBRA1, SPOPL,
DNMBP, TCERG1, EMP2, KLHL8, TASOR, MAN1A2, DCAKD, CDC50A, MIDN, NFATC3, RMND5B, TMEM64, ITCH, STARD10, SNRPB, ATP13A1, AMIGO2, TEX14, MED13, ESR1, ERMP1, STAU1, HSP90AB1, SLC9A2, TOP1,
MARK3, SOX4, HSP90AA1, BCL2L1, ANKRD11, FGFR1, AHNAK, SIL1, VPS13D, TRIOBP, UBE2R2, EXOC6B, SPTSSB, PRKCA, SEPTIN9, MLEC, MUC5AC, SYTL2, CMTM4, PRRC2C, PPIL4, KRTAP11-1, PTPRG, SIMC1

Down-regulated or lower (497):
SLC25A33, CHD6, COX6C, ARL15, FBXW11, MTSS1, SENP5, JAK2, MYO16, ZNF718, ADGRG6, ABHD3, H3-3B, IFI6, AGR2, ABCC1, WSB1, SLC24A3, SMURF1, HLA-E, ZNF253, PRDX5, DIAPH2, PLEKHA6, RPL15,
ARMC9, PPP2R2A, RPS24, GPATCH2, CRIP2, SHTN1, ADAR, PLK2, BST2, CLSTN2, NUFIP2, BTAF1, SDK1, GGA2, FOXP1, HLCS, RNF103-CHMP3, IQGAP1, SSB, MRPS18B, WARS2, ENOSF1, RPL37A, TPT1, ARHGAP35,
MAPK1IP1L, LAPTM4A, RPL37, VGLL4, DHX36, SEC31A, CKAP5, IRF3, ATP5MJ, LITAF, TCF25, PBX1, RPL8, MCM3, PPM1D, TRIM56, MGME1, RPS19, TEAD1, ACBD5, PLEKHB2, MYO5C, LGALS3, SLC35D4, ADCY1,
UBE2Q2, RHBDF2, CEP128, MCM10, RBL1, KRT18, TBL1X, NPAS3, RNF43, IQANK1, INO80D, ELP2, HOMER2, ENO1, RHPN2, ACTG1, RPS6, MALRD1, RPRD2, ANP32A, PDE4D, PTEN, PAPSS2, BRI3BP, TEX2,
UBE4B, COL4A5, MRPL41, TPM3, MDM2, SYNCRIP, SKP1, CREB1, RAD51B, PDCD4, MLF2, MROH1, LMNB1, RABL6, KIAA1217, RPL30, NAA25, GNAI3, ANKRD44, ZNF638, TAF1, COMMD10, RPS7, RPTOR, DIP2C,
TMEM150C, ANP32B, RPS14, LPP, PGK1, DYNLL1, TBC1D9, PTRH2, NUP160, ARMH3, RPL32, MECOM, HEATR5B, ABCC5, KHDRBS1, TANC1, TRIQK, FRMD5, UCP2, DNASE1L1, CRK, PTPN2, PRMT2, SMG6, ESF1,
SAR1A, KPNB1, TOP6BL, CLSPN, VPS53, MAP4, WAC, PMP22, NDUFS6, MTA3, CENPP, RPL18, NRF1, MAP3K3, DDX42, VANGL1, CD58, OGA, ARHGAP11B, PPCDC, TMEM245, SRGAP2, BAG1, ATRAID, NEBL,
GALNS, RACK1, HECTD4, CALM2, HACL2, PTP4A2, EIF3A, RTF1, PEBP1, ANKS1B, TMPO, TAGLN2, EHMT1, ZER1, KAZN, BCAS1, RTN4RL1, SERPINA2, IRS1, NFIB, VKORC1, NEMP1, PKM, UACA, HMCN1,
PRLR, LARP4B, HIBCH, FBXL17, TOMM20, MAP4K5, MYO1E, PPM1E, THEM4, RPL7L1, NPHP3, TENM3, DSCAM, IFI27, SMARCB1, EPC1, NIN, GPRC5A, PTPRF, IGF1R, ZDHHC14, ITGB6, MCM8, ATP9A, TMEM44,
TMSB4X, INSIG1, AIG1, RPL28, STAT3, CELF1, PHPT1, ZMYM2, KDM5B, SLC27A1, PEAK1, APLP2, NIPBL, RPLP2, PDE7A, ADARB1, SLC25A43, PI4KB, RPL38, BCAS3, SLC3A2, LOC112694756, DOCK7, NDUFV1, RPS11,
ATP2B4, MAP2K4, FREM2, MMS22L, H1-10, WARS1, M6PR, PKN2, PITPNC1, RERG, RPS27A, PDLIM5, TCF7L2, ABCA12, VCL, TPR, SYNE2, MUSK, RPL7, ZNF207, CADM1, PDXDC1, ZC3H14, YWHAB, RPS25,
DAG1, CARM1, SYT1, STXBP1, RPS2, DHX15, PDE8A, APBB2, RHBDD2, RNF19A, DDX17, EVL, NT5DC1, NVL, RPL10A, EPHA4, ZBTB4, UBN2, CAPZB, MRFAP1, RFX7, GRID1, TSG101, SEC11A, RPL3,
AKAP8L, SGCG, TPM4, CUL1, MAST4, RPS21, SAMD12, UBB, USP24, NUP62, XPR1, FAM174B, BRD1, LDLR, BMERB1, GNAQ, PAWR, RBM4, ATG4B, SPICE1, GAPDH, SDCCAG8, CSTPP1, TAPBP, CSNK1A1,
LRCH3, SYNGR2, RPS9, PLCB1, MLPH, NUP210L, ELF2, MATN2, MKI67, DSTN, AFG2A, CD81, EIF2AK2, PIK3R1, PDXK, APRT, ECPAS, USO1, APP, TMSB10, ITGB4, TARBP1, COG8, HSPB1, SUSD6,
CALCR, ACBD6, RBM15, PRDX2, PA2G4, RAB10, MED13L, SRRM1, CDV3, LTBP3, BASP1, MBNL1, SPIDR, CDC42BPB, ATAD1, LGALS3BP, ZHX2, TCTN3, KRT8, KYNU, MYH9, CDYL, SEMA3C, ICA1, WDR83OS,
BRIP1, FBXO42, FTO, PATJ, ARF1, NOS1AP, RPL6, LRMDA, RPS29, RPL11, RORA, FOXO1, NECTIN2, RPS15, NUCKS1, AOPEP, LRRC1, DPP9, PGRMC1, GPHN, RPS17, RPL23A, CASK, PSMB1, EGR1,
PIK3C2A, TGOLN2, TOPBP1, SYAP1, RFWD3, MSH2, INF2, DLGAP3, IFITM3, CDK19, GRN, MAP3K5, SIAH2, RMDN1, AK1, LAPTM4B, TM7SF2, RNFT1, BCL2, SPRED2, WAPL, MECP2, SIPA1L1, GREB1, RUNX1,
SNRPD2, EIF4B, ARF6, NAA10, ZXDC, JUP, GIGYF2, PLXNA4, ESRP1, PARD3, RALY, UBE2D3, TIAM1, ERCC6L2, PFKL, NCKAP5, SLC19A1, STOX2, EYA3, DIDO1, RGS3, DEPTOR, STAT1, ISG15, NEMF,
TNPO2, ADIPOR2, RPL35, S100A11, YWHAZ, MYOF, PRR11, AKAP13, RNF115, COMMD1, RPLP0, SHANK2, ZNF652, TXN2, SLC9A8, SND1, FANCI, ATRNL1, SEMA3B, WASHC5, LUC7L, SLF2, NRP1, GATAD2A, SLX4IP,
TJP1, ARSG, ATXN7L1, TFDP2, CLIC4, RNF150, RANBP17, WWTR1, ATAD2, UIMC1, CASP8AP2, UBC, PITRM1, RPS6KA5, ZIC1, NIBAN2, RBBP6, RPS4X, RBM8A, MZT2B, PIP5K1A, ATP2B1
